GSE133674 2
Homo sapiens, Enrichr library RNAseq Automatic GEO Signatures Human

Study: GSE133674
Set type: genes differentially expressed between conditions of a GEO RNA-seq study

Up-regulated or higher (250):
IGFBP3, FOXC2, TRIM58, ADGRD1, IGFBP6, NR3C2, VEPH1, MT2A, SCN9A, PINK1, TMEM217, AC007325.4, MOSPD1, KCNMA1, CORO2B, MGAT3, MAPK13, TNFRSF10D, WNT5B, PSG4, SLC17A7, UACA, CELF2, MEAK7, KCTD16,
PLK2, PSG5, TSPAN9, FAT3, FAM171A1, ITPR3, RRAGC, H2BC4, PRSS23, MAP3K7CL, SUSD2, NPTX1, PTGER3, PODXL2, ZNRF1, BTBD3, MACIR, VSTM2L, ADRA2B, BRI3, PRR15, KRT34, NIPAL3, ERBB3, CDA,
ITGB5, RRAS2, KRT19, ABI3BP, OSR1, USP53, SSTR1, SPRN, GALNT12, ABHD12, ARHGEF28, CCND1, SLC7A14, SMCO3, MEGF6, PLSCR4, PLXNA3, CPPED1, FAM3C, SPIRE1, PEG3, NR2F1, PCDH10, TK2, PLIN2,
GIPC2, FMN2, MFGE8, SERPINI1, ICAM2, FBXO32, GFRA1, PEAR1, CPA4, RETSAT, MDK, PPP2R2C, DSP, RET, CYP26B1, SULF1, RAB11A, PLOD2, DDIT3, TSPAN13, ERO1A, FRMD6, NPR3, ELL2, FZD4,
CDH8, RIMS1, TEK, SERPINB7, CDH6, ABLIM1, MARCHF4, HERC4, PAPSS2, H3C10, TNFSF18, FIBCD1, RENBP, GRIN2D, TMEM171, PRAG1, H4C8, SEMA3C, PALM, APOLD1, VSIR, ABCA3, ADRA2C, PCDH9, LDHD,
KCTD12, CLN8, H2BC12, FAM107B, RGS11, BST1, FNDC4, SLC1A1, MMP15, MT1L, CHPF, OLR1, ASPN, GPRC5B, JAM2, PXN, TOX, OLFM1, FRMPD4, TBC1D2, ADA, SEMA7A, CEACAMP10, KRTAP1-5, AK4,
GREB1L, SYNGR2, NCOA3, SLC31A2, ANXA3, CCDC9B, NALCN, ANTXR2, TMEM130, FJX1, ELAPOR2, LAMA3, CKB, EFHD1, COL13A1, CLDN1, DMD, HHIPL1, CELSR3, CPNE7, CDK6, H1-2, LGR4, QPRT, VAT1,
PIK3IP1, ANKRD29, PDE4C, LAMC2, P4HA2, ITGBL1, PSG9, SPINT2, DIAPH3, TMEM178B, H2BC15, MAP6, MGARP, PCOLCE2, MGLL, NGF, OGFRL1, PBLD, STXBP2, LRRC3, EXTL1, KRT7, COL11A1, H2AC18, CRIP2,
TNFSF4, SEMA3A, APBB2, PERP, CCR10, KCNJ6, L1CAM, PLAT, OSBPL3, H4C9, STAC, CYGB, CDC42EP3, S100A13, NTN4, APOD, LOXL4, VGF, TGFBR3L, TCAF1, APLP1, ARHGAP22, MYPN, METRNL, NCKAP5,
UAP1, ITGA3, EPG5, WNT2B, SPARCL1, TCAF1P1, TGFB2, DYSF, MT1E, SGK1, DCBLD2, PSG1, RANGAP1, ERCC6, HIPK2, COL4A5, AC004231.7, GPER1, BCL2L1, TSC22D1, LACTB, LRRC17, MATN2, PSG2, GLRB

Down-regulated or lower (250):
A2M, ABCA8, AC012314.1, AC012314.2, AC012314.3, AC012314.4, AC012314.5, AC012314.6, AC013461.1, AC138969.4, ACTA2, ADAMTS9, AGT, ANO3, APOE, ARAP3, ARHGAP28, ARHGAP6, ARHGEF3, ARID5A, ARID5B, ATP2A2, BAG2, BDKRB2, BICC1,
BNC2, BOC, C12orf57, C1QTNF1, C1R, C1S, C4A, C7, CA11, CACNA1C, CASC3, CBX6, CCL11, CCN5, CD302, CD320, CES1, CFI, CHI3L2, CHRDL1, CLCF1, CLU, CNN1, CNP, COL6A3,
CPE, CPZ, CRABP2, CRISPLD2, CTHRC1, CTSH, CUTC, CX3CL1, CXCL10, CXCL2, CXCL8, DAXX, DAZL, DENND2B, DIRAS3, DIXDC1, DOT1L, DTNA, ECSIT, EGR1, ELF3, ELN, EMILIN1, EPSTI1, ERFE,
FAM13A, FAM20A, FBL, FBLN1, FBLN2, FGF7, FILIP1, FKBP11, FKBP7, FMO3, FMOD, FXYD1, FZD7, G6PD, GALK2, GBP1, GBP1P1, GBP2, GCH1, GGT7, GLIPR1, GLIS3, GMDS, GNAO1, GSDMD,
GYPC, H1-0, HEPH, HNRNPA1, HSD11B1, HSPA1A, HSPA2, IFI16, IFITM1, IFITM2, IFITM3, IKBKE, IL1R1, IL34, IL4R, IL6, IMPDH2, IPO4, IRF2BPL, IRF7, ITGB8, ITPR1, KCNJ8, KCNK2, KIF26B,
KITLG, LAMB1, LBP, LBR, LMOD1, LPP, LRP4, LTBP4, LY6E, LY6K, MAGED2, MAGED4B, MARCHF9, MCAM, MEIS1, MICAL1, MMP12, MMP2, MMP3, MRGPRF, MSC, NETO2, NEURL1B, NHSL2, NIBAN1,
NID2, NQO1, NRSN1, NUP160, OLFML3, OSMR, OSR2, PALM2AKAP2, PARP10, PCDHB7, PCDHGC3, PCIF1, PDE1C, PDE7B, PDLIM5, PHC1, PIM1, PKNOX2, PLCL1, PLEKHA4, PLPPR4, PLTP, PODNL1, PPT1, PRELP,
PRICKLE2, PRRX1, PRUNE2, PSME1, PTGFRN, PTGS1, PTK7, PTMA, PTPRG, PTX3, RAB23, RAB27A, RBBP7, RDH5, RFTN1, RGS5, RIPOR3, RUNX1T1, SALL2, SDC3, SEMA4C, SFRP1, SFRP2, SIRPA, SLC16A7,
SLC25A25, SLC40A1, SLC43A3, SLC6A6, SLC6A9, SLCO3A1, SLIT3, SMC1A, SNED1, SNTB2, SOBP, SOCS3, SOD3, SPATA13, SPEG, SPHK1, SPRY1, SRPX, SSBP2, SSPN, STAMBPL1, STAT3, STAT5A, STAT5B, STEAP1,
STEAP2, STXBP5, SV2A, SYTL2, TAP2, TCIM, TCOF1, TENT5B, TGFB3, TMEM65, TNC, TNFAIP8, TNFRSF11B, TRO, TRPA1, TUBA4A, TYMP, VCAM1, VCAN, VTN, ZC3H12A, ZFP36, ZNF503, ZNF521, ZNF697
